Set: AW-15-2439_10uM
Species: Homo sapiens
Database: Harmonizome dataset NIBR DRUG-seq U2OS MoA Box Gene Expression Profiles
Description: Dose=10uM, 4-(Naphthalen-1-yl)-2-aminothiazole, 5-HT2B Antagonists targeting HTR2B (Novartis, 151342)
Link: https://pubchem.ncbi.nlm.nih.gov/compound/151342
Set type: drug perturbation
Association: gene-drug perturbation associations by differential expression of gene following drug perturbation
Measurement: gene expression by RNA-seq

Increased expression (5):
TIMM8B, EIF1AD, COX6B1, BATF, PPDPF
